Organism: Rattus norvegicus
Source: Enrichr library TG GATES 2020
Set type: genes differentially expressed in rat or human cells and tissues after a compound
Resource: https://toxico.nibiohn.go.jp/english/

Genes (302):
Abcc2, Abcc3, Abhd2, Acot1, Acot2, Acot3, Acot4, Adgrv1, Adh4, Aen, Akip1, Akr1b7, Akr7a3, Aldh1a1, Alkbh1, AMD2, Anapc2, Ano7, Apex1, Aplnr, Apoa4, Apon, Aqp7, Por, Arhgap11a,
Arpp19, Asl, Asns, Aspm, Atp5if1, Atp6v1d, Aurka, Axin2, Bcl6, Bfar, Bhlhe40, Bkgd, Bmf, Btg2, Bud23, Ca2, Ca3, Cacna1f, Caprin2, Ccar1, Ccdc117, Ccnb1, Ccnb2, Ccng1, Cdc20,
Cdc42ep3, Cdc50b, Cebpz, Cenpt, Cep70, Chek2, Chmp4c, Cib2, Cimap1b, Cited2, Cks2, Cmpk2, Cmss1, Cnpl, Col5a2, Coq8a, Cpq, Crem, Cryl1, Cxadr, Cxcl10, Cxcl12, Cyp2j3, Cyp2t1, Cyp4f4,
Dcn, Dctpp1, Ddit3, Ddit4, Ddx39a, Dipk2a, Dlgap1, Dlgap5, Dnaja3, Dusp1, Ect2, Ednra, Efna1, Egr1, Elovl6, Enc1, Epcam, Epha2, Ephx1, Fabp2, Fabp7, Fam13c, Fastkd2, Fbxo30, Fgf21,
Fkbp5, Flvcr2, Foxh1, Fxyd1, Gart, Gas5, Ggt1, GM20498, Gpld1, Gsta3, Gucy1b2, H1f0, Herc6, Hexim1, Hmgcr, Hmgn3, Hmmr, Hnrnpa1, Hsd17b6, Hsdl2, Ier3, Ifit3, Ifrd1, Igf2bp3, Igfbp1,
Igfbp2, Il1a, Impdh2, Inhba, Inhbc, Ip6k2, Ipo4, Ipo5, Irs3, Isg15, Isg20, Jpt1, Kif11, Kif20a, Kif20b, Kif22, Kifc1, Klf10, Klf9, Knstrn, Krt18, Krt87, Kynu, L3mbtl3, LOC100909491,
LOC100912041, LOC100912602, LOC102546432, LOC102549726, LOC102550606, LOC102552369, LOC102555400, LOC501038, Lurap1l, Mad2l1, Manba, Mcm6, Mcrip2, Mdm2, Mgat4b, Mgst2, Mid1ip1, Mims2, Mki67, Mrto4, Msmo1, Mup4l1, Mx2, Myo5b, Ncapd2,
Nop56, Nox4, Npas2, Nrbp2, Nrep, Nrg1, Nsun2, Ntng1, Nuf2, Nusap1, Oaf, Obp3, Odc1, Oplah, Omd, Osbpl11, Otud4, Pabpc4, Pclaf, Pde4b, Pelo, Pik3c2g, Pklr, Pla2g12a, Plekhb1,
Plin2, Polr1e, Polr1f, Polr3g, Ppl, Ppp2r1b, Proser2, Psat1, Pter, Ptrh2, Pttg1, R3hdm2, Rab30, Rabep1, Racgap1, Ralgapa1, Rangrf, Rasl10a, Rbl1, RBM12B1, Reep6, Rfc4, Rgs5, Rnf125, Rps6kb1,
Rrm1, Rsad2, Rxrg, Sall1, Scarb2, Scd, Sdad1, Serpina3m, Serpina4, Sez6, Sgk1, Sh3glb1, Shcbp1, Skil, Slc13a4, Slc19a2, Slc20a1, Slc22a30, Slc22a8, Slc25a23, Slc25a25, Slc3a2, Slc46a1, Slfn3, Sox7,
Spc24, Spsb4, Sqle, Srek1, Sri, Stard13, Stbd1, Tacc3, Tardbp, Tbx3, TCPM1, Thop1, Thrsp, Tk1, Tkfc, Tle1, Tm7sf2, Tmem120a, Tmem176a, Top2a, Tp53inp1, Tpd52, Trak2, Trib3, Trim2,
Trim24, Trio, Trit1, Tsc22d1, Tsku, Tspo, Ttc9c, Ttk, Tubb5, Tubb6, Tusc3, Tyms, Ubash3a, Ube2t, Ugt2b1, Ugt2b7, Ulk2, Vps36, Vwa8, Wee1, Wwc3, Xpo4, Yars2, Zfp451, Zfp593,
Znrf2, Zpr1

Set: 3d MP
